PH-797804_SW 1271
Homo sapiens, Harmonizome dataset Tahoe Therapeutics Tahoe 100M Perturbation Atlas

PH-797804 perturbation in SW 1271 cell line (Tahoe Therapeutics)

Set type: drug perturbation
Association: gene-drug perturbation associations by differential expression of gene following drug perturbation
Measurement: gene expression by RNA-seq

Increased expression (100):
- FNDC3B (fibronectin type III domain containing 3B)
- TPT1 (tumor protein, translationally-controlled 1)
- HSP90AA1 (heat shock protein 90 alpha family class A member 1)
- MACF1 (microtubule actin crosslinking factor 1)
- RPS12 (ribosomal protein S12)
- MT2A (metallothionein 2A)
- ATXN1 (ataxin 1)
- PLOD2 (procollagen-lysine,2-oxoglutarate 5-dioxygenase 2)
- HMGA2 (high mobility group AT-hook 2)
- KCNMA1 (potassium calcium-activated channel subfamily M alpha 1)
- SMYD3 (SET and MYND domain containing 3)
- FMNL2 (formin like 2)
- SH3KBP1 (SH3 domain containing kinase binding protein 1)
- ABTB2 (ankyrin repeat and BTB domain containing 2)
- ZSWIM6 (zinc finger SWIM-type containing 6)
- SMAD3 (SMAD family member 3)
- HNRNPH1 (heterogeneous nuclear ribonucleoprotein H1)
- LDHA (lactate dehydrogenase A)
- ITGA2 (integrin subunit alpha 2)
- AHNAK (AHNAK nucleoprotein)
- SVIL (supervillin)
- SERPINE2 (serpin family E member 2)
- ZFAND3 (zinc finger AN1-type containing 3)
- PALM2AKAP2 (PALM2 and AKAP2 fusion)
- ANGPTL4 (angiopoietin like 4)
- SLC25A37 (solute carrier family 25 member 37)
- CALM1 (calmodulin 1)
- HSP90B1 (heat shock protein 90 beta family member 1)
- LRRFIP1 (LRR binding FLII interacting protein 1)
- ANO6 (anoctamin 6)
- CTNNA1 (catenin alpha 1)
- RPS3 (ribosomal protein S3)
- JARID2 (jumonji and AT-rich interaction domain containing 2)
- HSP90AB1 (heat shock protein 90 alpha family class B member 1)
- AKAP13 (A-kinase anchoring protein 13)
- PGK1 (phosphoglycerate kinase 1)
- AFF4 (ALF transcription elongation factor 4)
- AGAP1 (ArfGAP with GTPase domain, ankyrin repeat and PH domain 1)
- DST (dystonin)
- RPL23 (ribosomal protein L23)
- ASPH (aspartate beta-hydroxylase)
- SLC38A2 (solute carrier family 38 member 2)
- SDC4 (syndecan 4)
- ERC2 (ELKS/RAB6-interacting/CAST family member 2)
- CD44 (CD44 molecule (IN blood group))
- PKM (pyruvate kinase M1/2)
- TMSB10 (thymosin beta 10)
- SLC4A7 (solute carrier family 4 member 7)
- AKAP12 (A-kinase anchoring protein 12)
- KTN1 (kinectin 1)
- TPI1 (triosephosphate isomerase 1)
- RPLP1 (ribosomal protein lateral stalk subunit P1)
- JAK1 (Janus kinase 1)
- TIMP1 (TIMP metallopeptidase inhibitor 1)
- HLA-B (major histocompatibility complex, class I, B)
- B2M (beta-2-microglobulin)
- DDX5 (DEAD-box helicase 5)
- AGO3 (argonaute RISC catalytic component 3)
- PITPNC1 (phosphatidylinositol transfer protein cytoplasmic 1)
- GNAQ (G protein subunit alpha q)
- LOC112694756 (uncharaterized LOC112694756)
- POTEF (POTE ankyrin domain family member F)
- EIF4G2 (eukaryotic translation initiation factor 4 gamma 2)
- IMMP2L (inner mitochondrial membrane peptidase subunit 2)
- EGFR (epidermal growth factor receptor)
- DTNA (dystrobrevin alpha)
- VIM (vimentin)
- NFAT5 (nuclear factor of activated T cells 5)
- RPL37A (ribosomal protein L37a)
- RPL31 (ribosomal protein L31)
- LOC102724023 (glutamine amidotransferase class 1 domain containing 3B)
- CAP1 (cyclase associated actin cytoskeleton regulatory protein 1)
- PRSS23 (serine protease 23)
- CAVIN1 (caveolae associated protein 1)
- ENO1 (enolase 1)
- MYH9 (myosin heavy chain 9)
- SPOCK1 (SPARC (osteonectin), cwcv and kazal like domains proteoglycan 1)
- BIRC2 (baculoviral IAP repeat containing 2)
- IER3 (immediate early response 3)
- NEDD4 (NEDD4 E3 ubiquitin protein ligase)
- ERBIN (erbb2 interacting protein)
- TAF15 (TATA-box binding protein associated factor 15)
- ENO2 (enolase 2)
- UBE2E2 (ubiquitin conjugating enzyme E2 E2)
- FTL (ferritin light chain)
- MAP3K5 (mitogen-activated protein kinase kinase kinase 5)
- RABGEF1 (RAB guanine nucleotide exchange factor 1)
- CYTH1 (cytohesin 1)
- P4HA1 (prolyl 4-hydroxylase subunit alpha 1)
- GPC5 (glypican 5)
- ERO1A (endoplasmic reticulum oxidoreductase 1 alpha)
- MKLN1 (muskelin 1)
- HIVEP2 (HIVEP zinc finger 2)
- CAPRIN2 (caprin family member 2)
- EXT1 (exostosin glycosyltransferase 1)
- S100A10 (S100 calcium binding protein A10)
- WSB1 (WD repeat and SOCS box containing 1)
- BCAR3 (BCAR3 adaptor protein, NSP family member)
- SEPTIN9 (septin 9)
- DYNC1H1 (dynein cytoplasmic 1 heavy chain 1)

Decreased expression (100):
GAPDH, WAC, GNAS, PHLDB2, SETD5, PUM2, RAB3GAP1, GOLGA4, HJURP, NFKBIA, PRPF8, SERPINE1, WDR43, HILPDA, SPAG9, ZC3HAV1, GPBP1, CHD1, RBM27, ICAM1, HSPA5, NIPBL, IPO7, GAPVD1, TBL1XR1,
TUBB, XRCC4, TAS2R14, THSD4, RPS20, GGNBP2, ZNF292, BSG, TAF1D, ARPP19, WDPCP, DNER, B4GALT5, EIF4A1, SEMA4B, LRPPRC, MRE11, IFIT2, SF3B3, CXCL8, RAB7A, RPL11, KIF5B, MARF1, PLCB4,
KMT2E, MATR3, TTK, NFKBIZ, RBM25, RPL4, ATF6, ECT2, TRPC4AP, PRR11, ZNF148, MED17, DIAPH3, TMEM39A, YBX3, GRB2, PPP4R3B, PAIP2, STT3A, SRRM1, ARHGEF28, KANSL1, EFL1, PUM1, EIF2A,
TCERG1, RSF1, RAP1B, PPP2CA, NCKAP1, FBXO42, OSBP, POT1, TM9SF2, PTBP2, TANC2, NCOA6, SPRED1, TNKS, SREK1, IST1, PPP1R12A, STARD13, TARS1, HMMR, AP2B1, PPP2R5E, ABCF1, RACGAP1, EIF5AL1
